DDIT3 MUT MOUSE GSE2082 CREEDSID GENE 899 DOWN
Mus musculus (genes given as human orthologs), ChEA3 benchmark signatures

Content: genes that go down after a single transcription factor is knocked out, knocked down or overexpressed (GEO study)

Genes (174):
AARS1, ACTA1, ACTA2, ACTB, ACTG1, ADM, ANXA1, ARHGDIB, ARL6IP1, ARPC1B, ARPC3, ATF5, ATP5F1C, ATP5IF1, ATP6V0E2, BTG2, C1QA, C1QC, CAP1, CCL2, CCL7, CCN2, CCN4, CCND2, CD14,
CD52, CD53, CHCHD10, CLTA, COLGALT1, COX7B, COX7C, CRABP1, CSF1, CSRP1, CTSS, CXCL1, CXCL2, CXCL5, CYB5A, DDIT3, DSTN, EEF1A1, EIF4A3, EREG, ERH, ERRFI1, F3, FGF7, GAPDH,
GLCE, GLIPR2, GLRX, H2AX, HIGD2A, HINT1, HK1, HSPA9, HSPG2, HTRA1, ID1, ID2, IER3, IGF2R, IL1A, IL1B, IL33R, JTB, KDELR2, LAPTM4A, LCLAT1, LDHA, LGALS3, LPP, LRRC8A,
MARS1, MMP10, MMP12, MMP13, MMP3, MRPL17, MT2A, MTHFS, MYL12A, NACA, NES, NHP2, NIPSNAP2, NPM1, NR4A1, NUCLEOLIN, OSMR, PARK7, PDHA1, PGAM1, PLAC8, PLK3, PNP, PPIA, PRDX1,
PRNP, PSMA7, RACK1, RAD23B, RAN, RANBP1, RBM3, RGS16, RPL10, RPL10A, RPL13, RPL18, RPL19, RPL21, RPL23A, RPL27A, RPL28, RPL3, RPL34, RPL36, RPL37, RPL41, RPL5, RPL6, RPL7,
RPL7A, RPL8, RPLP0, RPLP1, RPS10, RPS15A, RPS17, RPS19, RPS2, RPS23, RPS26, RPS27A, RPS28, RPS7, S100A4, S100A6, SAA3P, SARAF, SDC4, SELENOF, SERPINE1, SGK1, SLC39A1, SNRPD2, SPP1,
SRSF5, TGIF1, THBS2, TMED9, TMSB10, TMSB4X, TNFRSF11B, TPBG, TPT1, TUBA1B, TUBA1C, TUBB6, TWIST2, TXNL4A, UBB, UBC, UCK2, UGT1A10, UQCRH, UQCRQ, VCAN, VCP, YBX1, YBX3
